CPC006 SW620 6H-pifithrin- ?-10.0
Homo sapiens, Enrichr library LINCS L1000 Chem Pert

Set type: genes differentially expressed after treatment with a drug or compound
Resource: https://clue.io/

Up-regulated or higher (126):
FGF5 OR10H2 JPT2 SLC25A13 CRCP ACTG1 CLN3 ANKRD12 FNBP1 NR0B1 CAPZA2 SLC27A3 CENPC HSP90B1 RFC2 ERLIN1 DICER1 CASKIN2 HBB CRB1 RGS10 TCERG1 SYNGR3 CDHR1 CDH3
ADH5 NR0B2 ITGB6 CARMIL1 ICOS DCAF10 CETN1 DDX18 VWA7 LAP3 GYG2 DUSP5 PTPN22 C5 PRCP CRKL PPCDC ESR1 COPZ2 BSPRY GRID2 BFSP2 HOMER2 ASRGL1 AASS
AURKA BBX NREP AMZ2 BCL2L14 FBXO9 HNF4G EDA APEH PCDH7 SMNDC1 ENTREP3 GLRA3 MELK CCDC59 REG1CP AKAP8L AKAP9 GRIK1 CTRB2 ADCY2 INHBE HEBP1 MAIP1 EP300
UBE2C PTK2B ZNF329 BCLAF1 C11orf71 APOO AMT EPOR HEATR1 SLC19A4P ELAC2 ANP32A DTL ARL6IP1 CCL17 UBQLN2 KLHL21 HLTF NALF1 RENBP AK2 ITGB5 COL8A2 KCNK1 ZNF586
CHD8 DSG2 ACAA2 CROCC RITA1 BBS4 CCL25 FOXC2 PHGDH UTP14A ALDOB CDC40 SMC1A CTF1 COPZ1 IFNA2 SH3BP5 ISYNA1 AP2S1 DEXI ITGB3 ATP2B1 POLD4 ANKRD36BP2 FLJ42627
C3

Down-regulated or lower (75):
ALDH7A1, AFF1, EPRS1, CTTN, EFHD1, ADIPOR2, COPB2, MCOLN1, CYP2E1, TDRD3, CYP4A11, DPM3, CCHCR1, DBF4, CD3E, NTRK2, HUNK, ANK1, NR3C1, ELK4, NALF2, DRD1, COX7C, NPAS2, SPAG7,
PRAMEF11, GPAA1, HOXB8, KLF3-AS1, HMGCS1, ACO2, SYTL2, EYA2, TAPBPL, OXCT1, DKC1, C6orf120, TAOK2, AFM, DCP1A, SGF29, HUS1, CRYGB, CPA2, ATF4, ARID3B, CCDC40, GPLD1, GUSBP11, KIF3B,
CPA1, APOA1, CRYGC, CNTNAP1, ATP6V0A2, NOSIP, KIR3DL1, TEAD3, ALDH6A1, TSPYL4, IL12A, ERG28, TBC1D9, HHLA1, ADK, CCDC33, NPRL3, FERMT2, EN2, ADAMTS7, NR3C2, DSP, BAG5, IGHM, NPY
